# Cabozantinib Tumor Vasculature Neuroendocrine GSE148538 1

Organism: Homo sapiens
Source: Enrichr library RNAseq Automatic GEO Signatures Human
Set type: genes differentially expressed between conditions of a GEO RNA-seq study

Up-regulated or higher (250):
RP11-577H5.5, LYNX1, AF111168.1, KIFC2, WDR54, SFRP5, PROM2, PITPNM1, SLC26A9, NR4A1, PARP10, LRRC37B, P4HA1, ELMO3, SLC75A1, ZDHHC8, ARHGAP4, MTFP1, MYO3B, SLC16A3, MMP23B, FGFR3, PIM3, HRH3, ART5,
KLF16, NOXA1, CAMSAP3, NOP53, VKORC1, RPRM, RAB40C, CDC42EP4, ZBTB7C, CEL, CITED2, CHST8, ALDOC, MAB21L4, NRN1, PLCH2, NSMF, GPSM1, ANKRD37, FKBP8, HDHD5, GAS2L2, PPFIA4, SERTAD2, RFLNB,
WNT9A, NMRAL1, RP11-466H18.1, STK32C, COXFA4L2, HS3ST6, ACSF2, HBA2, ADRA2A, AKAP17A, CEMP1, BHLHE40, BCAM, HSPA6, DEGS2, TRPT1, GAMT, ANO9, KIAA2013, SPTBN4, CBX8, STING1, ST6GALNAC4, SOX9, PFKFB4,
CBLC, FZD2, NHERF2, SLC2A1, OPLAH, MPG, RASL10B, NDRG1, TMEM134, KLF11, LRFN4, ADGRB2, SCARB1, UNC5A, CISH, PLEKHA4, RASSF7, SLC29A4, NUAK2, VPS37D, LLNLF-173C4.2, PFKFB3, RPH3AL, KDM3A, AGPAT2,
NYNRIN, PPP1R3C, TNIP1, RP11-5A19.5, SYCE2, CASKIN1, ZNF581, SMIM11B, AMIGO2, ZNF395, UNC119, GPI, IGHG3, FKBP10, PIK3IP1, CSF3R, PFKP, MELTF, GPR146, VEGFA, TMEM145, TPI1, C8orf58, INPP5J, NLRP1,
NPDC1, TMPRSS6, AK4, SLC25A6, ADM, CXCR4, CSPG4, VEGFB, NKD2, NXPH4, GDF15, AC073052.1, MAFF, MYOD1, PNRC1, RCOR2, SCRT1, MIF, DPP7, PGF, OTOF, FAM131C, ANKZF1, HK2, CRABP2,
SIT1, SEPTIN1, SREBF2, ISYNA1, KLK1, DDT, POFUT4, C8orf82, SLC2A4RG, F12, CEP131, ARID3A, TMEM255B, SPHK1, PIM1, TUSC1, GOLGA8A, DNAJB1, ZNF703, PRSS12, FBXL16, PDXP, CORO7, SMAD7, DDIT4,
UNC93B1, CIART, IRF7, MPPE1, LINC03040, SLC25A1, PTPRN2, LINGO1, MAP3K6, CXCL17, HDAC5, ENO2, SEPTIN5, VPS51, EGFL7, PGAP6, SPAG4, TNFRSF14, PGAM1, ELF3, ASIC2, ADD3, TMEM18, PPDPF, GALK1,
RPS5, NSUN7, ATG9B, STC1, CCDC33, HSD11B2, CTD-3074O7.11, VPS37B, VWA1, LHX5, CARNS1, PFKL, PPP1R13L, PPP1R3G, CH17-431G21.1, EPHA2, PDK1, RASD1, CERCAM, GRB7, RBFOX3, GCHFR, MCHR1, CLDN11, IGFBP2,
IRF2BP2, PLOD2, BNIP3, LDHA, PLOD1, PEMT, FABP7, PGK1, GTF2IRD1, C2CD4C, L1CAM, RNF126, RP11-572P18.1, FAM181A, SHC2, JAG2, NFATC4, LMTK1, ENO1, GAS6, SLC39A4, JUN, AMPD2, KIF21B, PPFIA3

Down-regulated or lower (250):
AC091654.7, AC104651.2, AC113404.1, AC114755.4, ACTBL2, ACTBP2, ACTG1P11, ACTG1P17, ACTG1P2, ACTG1P9, ACTG2, ACTN4P1, ACTR3P3, ADAMTS9, ALAS2, ALOX5AP, ANXA1, APBB1IP, ATP5F1AP10, BMP1, BRCA1, BTF3P9, BTK, CALD1, CAP1P2,
CAV1, CCDC80, CCN2, CCND1, CCT5P1, CCT5P2, CD36, CD5L, CDC42P6, CDH11, CH17-258A22.4, CLIC1P1, CLIP2, CNN2, COL12A1, COL3A1, COL4A1, COL5A2, COL5A3, COL6A2, COL6A3, CPEB2, CPEB4, CPXM1, CTC-448F2.3,
CTC-512J14.7, CTD-2122P11.1, CTD-2179L22.1, CTD-2313D3.1, CTD-2620I22.2, CTSK, CXCL12, DAB2, DDX3Y, DHX9P1, DLC1, DNAJA1P3, DOCK2, DUSP6, DYNLL1P3, ECSCR, EDNRB, EEF1A1P17, EEF1A1P27, EEF1A1P5, EEF1A1P7, EEF1B2P2, EFEMP2, EFNB2, EHD2,
EIF2S2P4, EIF4A1P10, EIF4A1P6, EXT1, F13A1, FAP, FASLG, FBN1, FN1, FTH1P2, FTH1P5, GALNT17, GJA1, GLUD1, GOLGA2P11, GRIA3, H3-5, H3P38, HBB, HBG2, HCK, HLA-F, HLA-V, HLX, HMGB1P12,
HNRNPA1P46, HNRNPA3P15, HNRNPKP1, HOXC10, HOXC8, HSP90AA5P, HSP90B2P, HSPA1L, HSPA8P14, IGFBP7, INHBA, ITGA5, ITGB1P1, ITGB2, ITM2A, ITPR1, LAMA4, LATS2, LDB2, LIPJ, LIX1L, LPL, MBNL1, MGAT5, MMP13,
MRC1, MRC2, MSN, MSNP1, MUC15, MYH11, MYL6P2, NBEAL1, NCF2, NCKAP1L, NID2, NOTCH4, NPM1P8, NPM1P9, NUS1P1, OAF, PA2G4P2, PABPC3, PARPBP, PCDH10, PDGFRB, PEBP1P2, PICALM, PLA2G7, PLBD1,
PLEK, PLIN1, PLXNC1, POTEJ, PPARG, PPIAP22, PRG4, PRKCA, PRR13P4, PTEN, PTENP1, PTMAP2, RAP2C, RASSF2, RBPMS, RGL1, RGS5, RP1-241P17.4, RP11-104D3.2, RP11-137N23.1, RP11-177C12.4, RP11-204K16.1, RP11-295H24.3, RP11-305L7.5, RP11-30K9.7,
RP11-325P15.2, RP11-334L9.1, RP11-356M20.1, RP11-369G6.2, RP11-39C10.1, RP11-429H5.1, RP11-438J1.1, RP11-447H19.1, RP11-468E2.2, RP11-481K9.4, RP11-482L11.1, RP11-51O6.1, RP11-543B16.2, RP11-543E8.2, RP11-567G24.1, RP11-603K19.1, RP11-641C17.1, RP11-804H8.5, RP11-829H16.2, RP11-958J22.2, RP3-406A7.1, RP3-510O8.3, RP4-570O12.2, RP4-775C13.1, RP5-850E9.3,
RPL10L, RPL12P4, RPL21P66, RPL31P11, RPL4P3, RPL4P4, RPL5P29, RPL7AP38, RPL7P14, RPLP0P11, RPLP1P11, RPS19P1, RPS8P3, RPS8P6, RPSAP11, RPSAP23, RPSAP25, RUNX2, SAR1AP1, SENP3-EIF4A1, SEPTIN7P8, SERBP1P3, SERPINE1, SGK1, SIRPA,
SLC25A34, SLC25A5P1, SLC25A5P5, SLC7A8, SMARCE1P5, SPRED1, SPRY4, SVEP1, SYNE1, TAGLN, TBCAP1, TEK, THY1, TIE1, TMED7-TICAM2, TUBAP2, TUBB6, UGT1A7, VGLL3, VIM, WLS, WWTR1, XKR4, ZEB2, ZNF702P

Study: GSE148538
